Organism: Homo sapiens
Source: Enrichr library RNA-Seq Disease Gene and Drug Signatures from GEO
Set type: genes differentially expressed between conditions of a GEO RNA-seq study
Resource: http://www.ncbi.nlm.nih.gov/geo/

Up-regulated or higher (494):
AC010970, ACKR3, ACSF2, ACSL3, ACTA2, ACTC1, ACTN1, ACTR3, ADAMTS18, ADAMTS6, ADD1, ADGRG1, ADGRL2, AFAP1L2, AFDN, AGRN, AHNAK, AKAP12, AL513122, AMOT, ANKLE2, ANKRD1, ANKS1A, ANO6, ANXA1,
ANXA2, ANXA3, ANXA8, ANXA8L1, ARHGAP21, ARHGAP29, ARHGAP31, ARL4C, ARL6IP1, ARL6IP5, ARRDC3, ARSI, ASAP1, ASAP2, ASXL1, ATP1B1, ATP2B4, ATP9A, AUTS2, AXL, BCAT1, BCLAF1, BEND7, BHLHE40, BMAL1,
BMP1, BNC1, BOC, C1orf198, CACNG4, CADM1, CALD1, CALM2, CAP1, CAPG, CAPN2, CAPN6, CAST, CAV1, CAV2, CAVIN1, CCNL2, CD47, CD59, CDC42SE1, CDH1, CDH11, CDH13, CDH3, CDON,
CDV3, CELSR1, CERCAM, CHD3, CHD4, CHMP3, CHN2, CIRBP, CLDN4, CLDN6, CLIP1, CLSTN2, CMIP, CMTM3, CNDP2, CNN3, CNOT12, COL12A1, COL16A1, COL17A1, COL1A2, COL2A1, COL3A1, COL5A1, COL5A2,
COL7A1, CORO1C, CPE, CPNE2, CRABP2, CRISPLD2, CRLS1, CSRP1, CTHRC1, CTNNB1, CTTN, CTTNBP2, CXCL12, CYP24A1, CYTH2, DBNL, DCBLD1, DCBLD2, DDR1, DDX17, DDX5, DHFR, DHX9, DNAJA1, DSC2,
DSP, DYNC1I2, DYNLL1, DYNLL2, EDNRA, EFNA1, EFNB2, EGFR, EIF4G2, EIF5, ELF4, EMP2, ENAH, ENDOD1, ENPEP, ENTPD4, EPAS1, EPB41L3, EPHB2, EPS8L2, ERRFI1, ETS1, EWSR1, EXOC7, EZR,
F2RL1, FAM107B, FBLIM1, FBLN1, FBN1, FERMT1, FILIP1L, FKBP9, FLNB, FLNC, FOSL2, FOXO3, FREM2, FRMD6, FSTL1, FSTL3, FUS, FUT8, FZD6, GABRP, GADD45B, GALNT10, GALNT2, GAS6, GASK1B,
GDF6, GLIPR1, GNA12, GNAS, GPC3, GPR161, GPRC5A, GREB1L, GRHL2, HACD2, HDAC6, HGSNAT, HIF1A, HMGA2, HMGB1, HMGCS1, HNRNPDL, HNRNPM, HNRNPR, HNRNPU, HP1BP3, HTATSF1, IDH2, IDI1, IER3,
IGDCC3, IGF1R, IGFBP3, IGFBP5, IGFBP7, IGSF3, INHBA, IQGAP1, IRF6, ITGB4, ITGB6, ITIH5, ITPRID2, IVNS1ABP, JAG1, JPT2, JUN, JUP, KANK1, KANK4, KCNMA1, KIAA1217, KIRREL1, KLF6, KLK6,
KRT17, KRT18, KRT19, KRT7, KRT8, KTN1, LAMA5, LAMB1, LAMC2, LASP1, LAYN, LBH, LBR, LHFPL6, LIMCH1, LIMK2, LIMS1, LMNA, LPCAT2, LPL, LRATD2, LRRN1, LRRN4, LSS, LTBP1,
LUM, LUZP1, MACROH2A1, MAGED1, MAGED2, MAML2, MAP1B, MAP4K4, MARCKS, MAT2A, MAVS, MDK, MED13L, MEIS2, MET, MEX3A, MFAP5, MICALL1, MID1, MIMS2, MLLT11, MME, MMP14, MMP2, MMP9,
MPDZ, MPRIP, MPZL1, MT-CYB, MTSS2, MXRA5, MXRA8, MYH10, MYH14, MYH9, MYL12B, MYL6, MYLK, MYO1D, MYO5B, MYOF, MYRF, NAB1, NCALD, NDRG1, NDST1, NEDD9, NEK6, NES, NET1,
NIBAN2, NKAIN4, NOTCH2, NPC2, NPEPPS, NR2F2, NREP, NRIP1, NRK, NSD2, NUAK1, NUMA1, NYNRIN, OBSL1, OLFML2A, PACSIN2, PALLD, PALM2AKAP2, PBX1, PDE4D, PDGFC, PDLIM2, PDLIM7, PFN2, PHC2,
PHLDB2, PIEZO1, PIK3R1, PKDCC, PLAC8, PLD3, PLEC, PLEKHA7, PLEKHG3, PLEKHG4B, PLXNA2, PLXNB2, PLXND1, PMEPA1, POGLUT3, PPFIBP1, PPP1CB, PRAG1, PRKCH, PRMT2, PRRC2B, PRSS23, PRTG, PTGES, PTGFRN,
PTK7, PTMAP5, PTN, PTPRF, RAB31, RAB3IP, RAD23B, RBFOX2, RBM12, RBM3, RBM5, RBMS1, RCN1, RDX, RHOBTB3, RHOU, RIC8A, RND3, RUNX1, S100A11, S100A16, S100A6, SCARB1, SCUBE3, SDCBP,
SEC23A, SEMA3C, SEMA7A, SESN3, SF1, SFN, SFPQ, SFRP1, SFRP2, SGSM2, SH2D4A, SH3KBP1, SH3PXD2B, SHROOM3, SLC1A3, SLC1A6, SLC23A2, SLC35F2, SLC38A1, SLC39A10, SLC44A2, SLC5A6, SLC7A1, SLC7A5, SLIT3,
SLITRK6, SMAD3, SMARCA1, SMARCA2, SMARCE1, SMYD2, SORT1, SPARC, SPECC1, SPINT2, SPNS2, SPTAN1, SPTBN1, SRSF1, SRSF2, SRSF5, SRSF6, SSBP2, STK10, STMN1, STOM, SUCO, SULF1, SVIL, TAGLN,
TAGLN2, TANC2, TCAF1, TCF25, TCIM, TENM2, TENM3, TES, TEX2, TFAP2A, TFAP2B, TGFB2, TGFBI, TGFBR1, TGM2, THBS1, THBS2, THBS3, THRB, TIMP3, TINAGL1, TJP2, TLN2, TMEM106C, TMT1A,
TNC, TNFSF15, TNNT2, TNS3, TP53BP1, TP53BP2, TPM1, TPT1, TRIM16, TRIM44, TRIM55, TRIO, TUBA1A, TUBA1B, TUBB3, TUBB6, UBASH3B, UBC, UBE2J1, UBL3, UBTF, UGCG, UHRF1, UNC5C, VAV2,
VGLL3, VPS35, VTCN1, WDR6, WLS, WNT5A, WSB1, WWTR1, XPR1, YAP1, YWHAZ, ZC3H12C, ZDHHC17, ZFP36L1, ZNF185, ZNF521, ZNF608, ZNF664, ZNF83

Down-regulated or lower (498):
GABARAPL1, GANAB, VCL, CSNK1E, RPL29, MARS1, RPS9, ATXN3, BAX, SLC16A3, UQCRH, SERINC3, CBS, IL17RD, HSPD1, HHLA1, ITGB5, RPL12, MT-CO1, CNOT1, PTGES3, PPIB, MTHFD2, MICAL2, RPL18,
IPO5, CLN8, RPL23, EIF4A1, LDHB, RPL13A, RPL24, HLA-A, GREM1, LRRK1, PGM1, BAMBI, DDX21, TMBIM6, RPS10, CKB, XPO1, AP2M1, ATP1A1, KDR, P4HA1, APOA1, TGIF1, RPL32, RPS15,
PARP1, UBA1, ADGRA2, PHGDH, SEPHS1, ACTG1, ABHD12B, NID2, G3BP2, RCC2, PTMA, RPL23A, RPL15, ID3, NPM1, NHERF1, HSPA8, TRIM71, MT-ND4, CDH2, FBL, CALB1, TPI1, EIF2S2, RPS18,
VDAC2, JADE1, MT-CO2, HK1, HSP90B1, TRAP1, HSP90AB1, PRDX1, FGFR1, FRAS1, HLA-B, EIF5A, RPL5, LIN28A, NASP, GARS1, POU5F1, GFPT2, PXDN, COL6A2, PRKDC, SLC25A5, IDH1, PAK1, RPL6,
RPL35A, NOMO2, NME2, FLT1, PPIA, PODXL, S100A14, RPL39L, PGAM1, TRAF4, DLK1, RPL14, L1TD1, HYOU1, MDM2, MT-CO3, TYRO3, CCT7, TIMP1, RPS5, EIF4B, TXNDC5, UBA52, PDZD4, MASP1,
ITGB1, RPL34, LTA4H, PDHB, GJA1, DOK4, DUSP6, YBX1, MACF1, PDIA6, SURF4, SNRPN, EEF1A1P5, CCN2, HSD17B4, YARS1, RPS4X, NT5DC2, TUNAR, HSPA4, SINHCAF, MMP15, RPS24, TMED9, TFPI,
KARS1, LIFR, EIF3B, RPL11, ATP5F1B, BSG, ITM2C, EEF2, SET, EIF4EBP2, RPN2, STIP1, DPYSL3, FTL, HSPA9, RPL30, COXFA4, AQP1, MDH2, PRRC2A, RPL13, MCL1, PDLIM3, SPRY4, IFITM2,
VAT1, AEN, LRRC32, RPLP0, FXR1, SLC25A6, SHC1, NDUFS5, RPS13, IARS1, RPL10, SEMA6A, MTRNR2L1, CERS2, JARID2, CALR, NFE2L1, BTF3, EIF3C, GSTP1, NBEAL1, MT-ND6, HNRNPC, RPL27A, GFPT1,
PTPRZ1, CTSC, EPB41L2, FZD5, RPL36, EIF3D, MSN, COPB2, NAP1L1, MAD2L2, RPS28, ATF4, RPL36A, TUBB2B, NUCLEOLIN, RPL38, EPCAM, FTH1, SSRP1, SLC39A14, ITGA5, RPL4, PCDH10, FAT1, ENO2,
LARP1, APOA2, PDIA3, CCDC80, RPL41, ECE1, HNRNPA1, CLU, EEF1G, MLEC, SCGB3A2, COL6A1, MT-ND5, DENND5A, TOMM20, OAZ1, RPS3A, EDIL3, TRIM28, APOC1, RPL21, FBLN2, RPL35, PHC1, EIF4A2,
SC5D, MFGE8, ADAMTS12, CD63, GPR176, KPNA2, MLF2, SND1, TUBA1C, UBB, CD44, APP, HNRNPL, PRKAB2, SERPINE1, MEST, RPL37, CDKN1A, IL6ST, HAS2, XRCC6, CHSY1, RPL28, PYCR1, RPL19,
CCNG1, SERPINE2, PDIA4, RAB13, SORL1, GPC4, RPS27, RPLP1, HTRA1, RPS23, RPL18A, FERMT2, SLC16A1, SERPINH1, COL4A1, CNTNAP2, LRP1, VIM, CRHBP, COX6B1, PGK1, SRRM2, IGFBP4, DNMT3B, VCAN,
SERBP1, TPTEP1, PFKP, AZIN1, PA2G4, RPL17, SALL2, RPS12, SNRPD2, LAPTM4B, SLC2A3, RBPMS, LARP7, LGALS1, RPL3, SLC7A8, HLA-C, RAB3B, NANOG, USO1, ACTB, ATP5MG, RPS8, PPP1CC, EIF3L,
UBR4, PSME4, KIF1A, NADSYN1, MT-ND2, EIF4H, NUCKS1, ALDOA, AK4, PRMT1, SERF2, C1QBP, F11R, RGS5, YBX3, SF3B3, USP9X, RAB17, PTTG1IP, AHCYL1, SAT1, PFN1, COX4I1, NOMO1, CLTC,
DPPA4, CGNL1, RPS2, RPLP2, ADD2, SHMT2, SHISA5, RPL9, RPS29, MDH1, MIF, PLOD1, RPL26, APOE, RPSA, PPME1, RPS27A, CCT3, RACK1, EIF3E, ALPL, TUFM, RPL7A, C13orf42, CNBP,
DDOST, RPS7, PABPC1, CRTAP, UGP2, RPS15A, THY1, CCT8, SLC6A6, COL1A1, EPHA2, CST2, MDN1, RPL8, RPL37A, BGN, HMGA1, MTRNR2L12, YWHAE, PDLIM1, PAPPA, GLDC, CD24, COL18A1, COL11A1,
TKT, HNRNPA2B1, TUBB2A, EIF3I, DYNC1H1, XRCC5, RPS11, TUBB, MYO10, EIF3F, RPL10A, RPS19, COLEC12, LAMA1, SIPA1L2, NACA, ADCY2, PRCP, NID1, ETV4, RPS14, ASCC3, HSPG2, SCD, SERINC5,
SLC29A1, IGF2, ADAM19, IFITM3, RPS20, AASS, RAN, TPM2, MTRNR2L8, RPS16, CD81, HSPE1, PCBP2, PTPRG, RPN1, PRKCSH, HK2, GPI, HUWE1, MT-ATP6, PKM, FSCN1, CA2, RBPJ, ATP5MC3,
DDB2, CCT4, PHLDA1, ANXA6, RPS25, ATP5F1A, ARF1, CELF1, CCND1, GABRB3, RPL31, RPS6, PAICS, WARS1, P4HB, PPP2R1A, CST1, MTRNR2L6, SYNPO, NTS, AHCY, COLGALT1, IMPDH2, RPL7, RPS17,
BNIP3, PSMB4, FBN2, NUDT4, APLP2, CRIPTO, FAU, ILF2, GATM, ENO1, IFITM1, RPS3, LOX, HAPLN1, TMSB4X, RPL27, FMOD, LDHA, GAPDH, EXTL3, ITM2B, SERPINB9, PRDX6

Gene set: DAPT 3 hESCs GSE66506
Study: GSE66506
